Organism: Homo sapiens
Source: Harmonizome dataset NIBR DRUG-seq U2OS MoA Box Gene Expression Profiles
Set type: drug perturbation
Association: gene-drug perturbation associations by differential expression of gene following drug perturbation
Measurement: gene expression by RNA-seq

Increased expression (232):
CCND2, CLPTM1L, HRNR, S100A10, RPS28, CLU, KRT17, MXD4, RPS11, RPS19, PMEPA1, SELENOM, NNMT, RABAC1, RPL13A, MAGED2, RPS18, S100A2, S100A6, RPL19, TSPO, SERPINE1, MAGED1, TMSB10, YIF1A,
RPL3, ATP5F1E, RPLP1, AKR1A1, PRAF2, C19orf33, OCIAD2, KRTAP2-3, TIMP1, MPG, CD63, RPLP2, SERF2, IFITM3, RBP1, RPL37, DNPEP, LARP6, RPL11, RPL4, TMEM219, IL18, TIMM8B, SHC1, NOP53,
ETHE1, FTL, ERGIC3, ANXA2, NME3, ZNHIT1, RPL7A, SH3BGRL3, RPL12, RACK1, KRT8, RPL10A, CCND1, SLC33A2, FTH1, RPL36, MRPL13, DMKN, CRYAB, KRT18, RPL15, PSORS1C1, NME1-NME2, PPIB, COX6B1,
S100A11, RPSA, DNPH1, ITM2C, RPS15A, A1BG, RPS4X, PDLIM4, MYL9, NPDC1, VPS28, SPATA20, LAMTOR1, RPS8, RPL18A, COMTD1, FAM89B, CCN2, LRRC41, RHOG, TP53I3, EIF3L, RPS9, GRHPR, RPL30,
NBDY, RPL23, MT2A, IFITM2, RPL27A, TMEM134, TXNRD2, PCSK1N, TNNT1, SSR4, SPARC, LAMTOR2, SURF1, MAGED4B, LOXL1, TAGLN, DDAH2, SLC39A13, OPTN, RPL9, FCGRT, TADA3, ZNF32, ELOB, SELENOW,
TPT1, PYCR1, MRPS21, WBP1, OST4, EIF3K, RPL34, UROS, SOX4, CST3, EEF1A1, KRT34, LGALS3, MICOS13, CSTB, CHPF, RSL24D1, SCRN2, RPS27, FRMD6, NME2, MIMS2, ZDHHC24, FGF1, CCS,
RPL18, RFXANK, ALKBH7, SFTPA2, SLC2A3, RPL35, EIF3F, AMPD2, MYEOV, UBXN1, CIB1, APEH, POLD4, RPS15, ZNF593, CXCL14, RPS10, GLRX, ATP6V0E1, CYTL1, MVP, VAT1, GAS6, ERVW-1, CNPY2,
GNAS, TBCB, FES, RPS3, IFT43, MSRB2, MYL12B, S100A13, IFT20, PRDX5, CARD19, PDLIM2, RPL37A, EEF1B2, RPS14, TAF10, PLAC9, ATP5ME, CUEDC2, ZSCAN2, LOXL4, EXD3, BRD3OS, WDR45, TGM2,
EEF1D, ALG3, TRNP1, GRINA, MT1E, P3H1, MEIS3, TCTA, KRT81, MPST, IGFBP5, CSAG3, GSN, MFAP2, APRT, BOK, SSR3, NDUFS8, RNASEK, RPL26, MSLN, SNRPN, ZNF219, SLC25A45, RPS5,
TSTD1, C5orf46, ESRRA, CSNK1E, MYL12A, NPC2, TRAPPC1

Decreased expression (381):
RRM2 BIRC5 CENPM UBE2C DHRS2 CDCA3 GINS2 PCLAF TACC3 TOP2A DTYMK TK1 CDC20 AURKB TROAP KIF20A KIF2C TUBB4B TUBB PIF1 CENPF TYMS AURKA HJURP CDCA8
MKI67 MCM7 PIMREG STMN1 DNMT1 KIF4A TPX2 MELK KIFC1 SPAG5 DLGAP5 TUBA1B CDCA5 FEN1 ARHGEF39 PSRC1 MCM3 ZWINT TCF19 CCNA2 CSE1L MYBL2 GTSE1 TFDP1 CENPA
SHCBP1 TUBA3C CKAP2L NCAPD2 HSPA1A CCNB1 HIRIP3 CCNB2 DNAJC9 BUB1B SKA1 CDKN2C CDKN3 SACK1D ESPL1 SIVA1 HNRNPD RAD54L FANCD2 RHNO1 KIF18B PTTG1 SUN2 CENPH HMGB2
PBK LMNB1 TMEM106C NCAPH2 FANCA KNSTRN LRIG1 MXD3 CDT1 PRC1 CDC6 CDC25C POC1A CKAP5 CENPN RACGAP1 HNRNPAB CDC45 PLK1 KCNJ3 PHF19 RFC2 ILF2 PKMYT1 CDK1
E2F1 NUP62 KIF23 TMPO CCNF SLBP SUV39H1 KIF22 ARL6IP1 STIL TUBG1 ARHGAP11A TPI1 HSP90AB1 SNX5 POLE MTHFD1 RNPS1 SNRPB XRCC6 CKS1B OIP5 NSD2 LDHA TRIP13
SAC3D1 CDCA4 GINS1 MCM6 MCM5 HSP90AA1 TUBA1C FOXM1 PRR11 HNRNPA2B1 CENPX PTMA HMMR APOBEC3B TMSB15B CLSPN XPO1 CENPO SPC25 KPNA2 BAZ1B MGME1 CDC25B FANCG FST
POLA2 PGK1 EDARADD CDCA2 WDR76 DNAJC5 ASF1B MCM4 SSRP1 USP1 USP39 NUF2 SAPCD2 NCAPH MCM10 NCAPD3 SMC4 TTF2 CDKN2D BUB3 HYLS1 RECQL4 TRAIP GPSM2 ANP32B
CCNE1 WDR62 PPM1G DEK SCLT1 FAM111A CHAF1B KPNB1 FANCI TRMU UBE2T STARD8 SRSF2 DNAJA1 HAUS8 RNASEH2A LSM2 POLR3K RFWD3 SLC25A15 PCBP1 CKLF ARID1A RFC5 SKA2
FUS HSPD1 TRIM28 MYO19 TIMELESS DEPDC1 CKLF-CMTM1 PDZD2 ZW10 KIF11 RAD21 ESCO2 DNAJC8 CEP55 PARP2 MZT1 ATAD2 MTHFD2 MRM2 POLD1 RANBP1 PPP6R3 MEPCE HMGB3 VPS35
TPR LRR1 COMMD4 LMNB2 NASP SAE1 EIF3B ZCCHC17 ILF3 HDGF ATAD5 HNRNPC TUBGCP3 MTHFD1L SFPQ TUBB2B RANGAP1 PKN3 MTFR2 GTF3C5 KIF15 NAP1L4 CYCS DTL TMEM97
DDIAS HMX2 PTBP1 UBE2S FAM110A NEK2 MED4 HADH NDC80 MRGBP CHD4 COPS3 C1QTNF2 FBXO5 RBBP4 E2F2 CENPE DDX39A NONO DCTPP1 AAMP TUBGCP4 STIP1 NUCKS1 OAS3
REEP4 ENO2 ELAVL1 CENPW NUDT15 KTN1 NEMP1 CCT7 PRIM2 SF3B3 EWSR1 RRM1 IPO9 PSME4 SMG9 PRPF4 TEDC2 RAN IER5 BUB1 YWHAQ PPIF XRCC5 UNC45A ITGB3BP
UNG TRA2B NDC1 SUPT16H SAP130 NRM BCLAF1 DHX9 NEURL1B PSMC3 YWHAH ACYP1 ERVK3-1 KRI1 GNAI3 CNOT1 HSH2D KBTBD2 NOL12 KCTD9 ASH2L ZNF395 RAD51C HCFC1 CBX5
SLC25A19 FLOT1 KAT7 PI4KA PRPF19 CTPS1 ANLN TICRR PTGES3 ENOSF1 UPP1 FKBP4 PSMC3IP CENPP SRSF1 SNRPA CANT1 CHTF18 ATP6V0B RBM10 SKA3 CENPU DHDDS TOE1 PDRG1
SF3A1 ERCC6L PSMD2 SMG1 PRPF8 PGRMC1 RAD51 SNW1 EIF2S1 SGO2 GINS4 RBM14-RBM4 ITFG2 MTCH1 GATAD2A SGO1 ASRGL1 DSN1 QSER1 MANEAL DIAPH3 PCIF1 POP7 SNRPC EPHB3
TUBB6 DHFR POLR1A SCRIB CSTF3 LOC112694756

Gene list: AE-04-SN76_1uM
Dose=1uM, Palbociclib, CDK4 Inhibitors;CDK6 Inhibitors targeting CDK4, CDK6 (Novartis, 5330286)
Link: https://pubchem.ncbi.nlm.nih.gov/compound/5330286
